CPC010 PC3 6H-BRD-U86222656-10.0
Homo sapiens, Enrichr library LINCS L1000 Chem Pert

Set type: genes differentially expressed after treatment with a drug or compound
Resource: https://clue.io/

Up-regulated or higher (44):
- ADH5 (alcohol dehydrogenase 5 (class III), chi polypeptide)
- APOE (apolipoprotein E)
- ARHGAP33 (Rho GTPase activating protein 33)
- ARHGAP35 (Rho GTPase activating protein 35)
- ARL6IP1 (ARL6 interacting reticulophagy regulator 1)
- BBS4 (Bardet-Biedl syndrome 4)
- C5 (complement C5)
- CASP1 (caspase 1)
- CCHCR1 (coiled-coil alpha-helical rod protein 1)
- CCL25 (C-C motif chemokine ligand 25)
- CLEC11A (C-type lectin domain containing 11A)
- CRY2 (cryptochrome circadian regulator 2)
- DBH (dopamine beta-hydroxylase)
- DGCR11 (DiGeorge syndrome critical region gene 11)
- DICER1 (dicer 1, ribonuclease III)
- EHD1 (EH domain containing 1)
- EMC7 (ER membrane protein complex subunit 7)
- EN1 (engrailed homeobox 1)
- EPOR (erythropoietin receptor)
- FN1 (fibronectin 1)
- FOXC2 (forkhead box C2)
- GDI2 (GDP dissociation inhibitor 2)
- HNF4G (hepatocyte nuclear factor 4 gamma)
- HOMER2 (homer scaffold protein 2)
- HSP90B1 (heat shock protein 90 beta family member 1)
- HSPH1 (heat shock protein family H (Hsp110) member 1)
- IGHM (immunoglobulin heavy constant mu)
- ITGB3 (integrin subunit beta 3)
- KIRREL1 (kirre like nephrin family adhesion molecule 1)
- MELK (maternal embryonic leucine zipper kinase)
- MVP (major vault protein)
- NFATC3 (nuclear factor of activated T cells 3)
- NOS3 (nitric oxide synthase 3)
- NOSIP (nitric oxide synthase interacting protein)
- NOTCH1 (notch receptor 1)
- NPFFR1 (neuropeptide FF receptor 1)
- NR2F6 (nuclear receptor subfamily 2 group F member 6)
- PHKB (phosphorylase kinase regulatory subunit beta)
- PNLIPRP2 (pancreatic lipase related protein 2 (gene/pseudogene))
- POLD4 (DNA polymerase delta 4, accessory subunit)
- PTK2B (protein tyrosine kinase 2 beta)
- SMC1A (structural maintenance of chromosomes 1A)
- UBE2C (ubiquitin conjugating enzyme E2 C)
- ZNF586 (zinc finger protein 586)

Down-regulated or lower (13):
ARHGAP25 COPS8 CTRL HDAC6 SLC5A6 CD47 MAPKAPK2 ID4 RECK DPY19L2P2 LSR PPP2R3C PSME2
